Set: LJP005 HT29 24H-CGP-60474-0.37
Species: Homo sapiens
Database: Enrichr library LINCS L1000 Chem Pert
Set type: genes differentially expressed after treatment with a drug or compound
Resource: https://clue.io/

Up-regulated or higher (172):
STC1 TUBB2B ENPEP ORAI2 CXCL1 CSRP2 SPRED2 PLPPR4 GBE1 CCN1 ALB ARL4C ECM1 IGFBP7 CES1 CEP70 ID4 FZD6 PTX3 COL11A1 FGF13 INHBA MIR22HG EDEM1 EFEMP1
DST SDC2 PDE2A ALDH5A1 MME GATAD1 SHOX2 GADD45B SPON1 DMD PCLO CCL20 CLU RND3 IDS SCPEP1 NR4A1 TSPAN12 TRIB2 SERPINF1 NRCAM EPHX1 BEX4 CPE EGR1
ACKR3 ABCA1 RUBCNL AKAP12 MT1F SORBS2 CFI MAFB APOLD1 TNNT1 COL6A1 CELF2 NID1 ADAMTS1 RNMT BMP2 RAB31 KLHL24 GPM6B IFITM1 TIMP3 DNAJC6 EGR3 EHD3 ANKRD10
TFPI2 CAV1 HSPA6 DEFA4 SFRP4 ST6GALNAC2 ADH1B ADAM9 ATF3 AMOTL2 TNFAIP3 PRKAR2B PRKCB TMPRSS3 SAT1 TSPAN7 ZFPM2 TMEM45A DIO1 LDOC1 MS4A1 HEG1 ADIRF FOS SH3BP5
GPM6A P2RX5 SCGB2A1 ADCY9 STK26 PDK4 NR4A2 SYNE3 LOC100505650 MXRA7 H1-2 CPM FOSB TWIST1 QPCT GSDME TMOD1 TCF4 HHEX CLC ADGRL2 SYBU MICB H2BC4 VEGFA
SAMD4A MPDZ RPS6KA2 SERPINB2 ERBB4 ALDH1A3 GEM TPD52 PACSIN3 PDE1A CALD1 OSBPL1A GPNMB LOX CCN2 CDK5R1 PCDH9 IGFBP5 CDKN1A SPRY2 FHL1 ZNF423 SHANK2 MAFF CYP4B1
RUNX1T1 GAGE3 ELANE RGS5 AOX1 SCG5 FBLN1 HDAC9 MT1X GULP1 MS4A3 SOD2 JAG1 TMSB15A XIST SULF1 PTGER4 CYFIP2 TUSC3 NCAM1 FAM107A MFAP5

Down-regulated or lower (76):
- UBE2I (ubiquitin conjugating enzyme E2 I)
- XBP1 (X-box binding protein 1)
- TMEM97 (transmembrane protein 97)
- SPINT2 (serine peptidase inhibitor, Kunitz type 2)
- PTBP1 (polypyrimidine tract binding protein 1)
- HSPA8 (heat shock protein family A (Hsp70) member 8)
- SLC16A3 (solute carrier family 16 member 3)
- PHB1 (prohibitin 1)
- HOPX (HOP homeobox)
- IVNS1ABP (influenza virus NS1A binding protein)
- STK10 (serine/threonine kinase 10)
- CCNB2 (cyclin B2)
- TIAM1 (TIAM Rac1 associated GEF 1)
- PIP4K2B (phosphatidylinositol-5-phosphate 4-kinase type 2 beta)
- DNM1L (dynamin 1L)
- TUBB4B (tubulin beta 4B class IVb)
- PLK1 (polo like kinase 1)
- ANXA7 (annexin A7)
- ECD (ecdysoneless cell cycle regulator)
- S100A7 (S100 calcium binding protein A7)
- SUV39H1 (SUV39H1 histone lysine methyltransferase)
- TSPAN8 (tetraspanin 8)
- UBE3C (ubiquitin protein ligase E3C)
- CDC25B (cell division cycle 25B)
- ABCC3 (ATP binding cassette subfamily C member 3)
- TMPO (thymopoietin)
- MRPS35 (mitochondrial ribosomal protein S35)
- CA12 (carbonic anhydrase 12)
- ATG3 (autophagy related 3)
- MRPS2 (mitochondrial ribosomal protein S2)
- CSE1L (chromosome segregation 1 like)
- TXLNA (taxilin alpha)
- IPO7 (importin 7)
- REXO2 (RNA exonuclease 2)
- MRPS30 (mitochondrial ribosomal protein S30)
- RETREG3 (reticulophagy regulator family member 3)
- SPINK1 (serine peptidase inhibitor Kazal type 1)
- TRAPPC3 (trafficking protein particle complex subunit 3)
- TM4SF4 (transmembrane 4 L six family member 4)
- MSL1 (MSL complex subunit 1)
- ASCC3 (activating signal cointegrator 1 complex subunit 3)
- TESC (tescalcin)
- IGFBP4 (insulin like growth factor binding protein 4)
- IGKC (immunoglobulin kappa constant)
- PIK3C2B (phosphatidylinositol-4-phosphate 3-kinase catalytic subunit type 2 beta)
- TOP2A (DNA topoisomerase II alpha)
- AKR1B10 (aldo-keto reductase family 1 member B10)
- KPNA2 (karyopherin subunit alpha 2)
- ATP1B1 (ATPase Na+/K+ transporting subunit beta 1)
- VPS26A (VPS26 retromer complex component A)
- PSMG1 (proteasome assembly chaperone 1)
- MAP7 (microtubule associated protein 7)
- EIF5A (eukaryotic translation initiation factor 5A)
- ITGA6 (integrin subunit alpha 6)
- CDH1 (cadherin 1)
- H2AX (H2A.X variant histone)
- CCNA2 (cyclin A2)
- PCNA (proliferating cell nuclear antigen)
- HPGD (15-hydroxyprostaglandin dehydrogenase)
- DKK1 (dickkopf Wnt signaling pathway inhibitor 1)
- TOX3 (TOX high mobility group box family member 3)
- PSMD11 (proteasome 26S subunit, non-ATPase 11)
- POLE2 (DNA polymerase epsilon 2, accessory subunit)
- FBL (fibrillarin rRNA 2'-O-methyltransferase)
- LTF (lactotransferrin)
- ACTG2 (actin gamma 2, smooth muscle)
- AURKA (aurora kinase A)
- LASP1 (LIM and SH3 protein 1)
- GPX2 (glutathione peroxidase 2)
- RASA1 (RAS p21 protein activator 1)
- MYLK (myosin light chain kinase)
- GALE (UDP-galactose-4-epimerase)
- DCK (deoxycytidine kinase)
- MCM3 (minichromosome maintenance complex component 3)
- CD164 (CD164 molecule)
- TAF15 (TATA-box binding protein associated factor 15)
